Tucatinib_SW 900
Homo sapiens, Harmonizome dataset Tahoe Therapeutics Tahoe 100M Perturbation Atlas

Tucatinib perturbation in SW 900 cell line (Tahoe Therapeutics)

Set type: drug perturbation
Association: gene-drug perturbation associations by differential expression of gene following drug perturbation
Measurement: gene expression by RNA-seq

Increased expression (100):
- CXCL8 (C-X-C motif chemokine ligand 8)
- FN1 (fibronectin 1)
- HSPA5 (heat shock protein family A (Hsp70) member 5)
- NAMPT (nicotinamide phosphoribosyltransferase)
- ANKRD28 (ankyrin repeat domain 28)
- FNDC3B (fibronectin type III domain containing 3B)
- ZSWIM6 (zinc finger SWIM-type containing 6)
- CRIM1 (cysteine rich transmembrane BMP regulator 1)
- PLOD2 (procollagen-lysine,2-oxoglutarate 5-dioxygenase 2)
- SOD2 (superoxide dismutase 2)
- EXT1 (exostosin glycosyltransferase 1)
- SFTPA2 (surfactant protein A2)
- ELL2 (elongation factor for RNA polymerase II 2)
- FAT1 (FAT atypical cadherin 1)
- ATP2B1 (ATPase plasma membrane Ca2+ transporting 1)
- RICTOR (RPTOR independent companion of MTOR complex 2)
- P4HA1 (prolyl 4-hydroxylase subunit alpha 1)
- MYH9 (myosin heavy chain 9)
- TRIO (trio Rho guanine nucleotide exchange factor)
- CANX (calnexin)
- ERO1A (endoplasmic reticulum oxidoreductase 1 alpha)
- GBE1 (1,4-alpha-glucan branching enzyme 1)
- TXNIP (thioredoxin interacting protein)
- YWHAZ (tyrosine 3-monooxygenase/tryptophan 5-monooxygenase activation protein zeta)
- SPAG9 (sperm associated antigen 9)
- AHR (aryl hydrocarbon receptor)
- ATP2B4 (ATPase plasma membrane Ca2+ transporting 4)
- CD109 (CD109 molecule)
- SUCO (SUN domain containing ossification factor)
- MAP3K5 (mitogen-activated protein kinase kinase kinase 5)
- ARIH1 (ariadne RBR E3 ubiquitin protein ligase 1)
- LCORL (ligand dependent nuclear receptor corepressor like)
- FAM13A (family with sequence similarity 13 member A)
- HIVEP2 (HIVEP zinc finger 2)
- ABL2 (ABL proto-oncogene 2, non-receptor tyrosine kinase)
- PELI1 (pellino E3 ubiquitin protein ligase 1)
- LAMC1 (laminin subunit gamma 1)
- RLF (RLF zinc finger)
- APP (amyloid beta precursor protein)
- RFX2 (regulatory factor X2)
- HILPDA (hypoxia inducible lipid droplet associated)
- SEC23A (SEC23 homolog A, COPII component)
- SPTBN1 (spectrin beta, non-erythrocytic 1)
- EMP1 (epithelial membrane protein 1)
- AGPAT4 (1-acylglycerol-3-phosphate O-acyltransferase 4)
- GALNT2 (polypeptide N-acetylgalactosaminyltransferase 2)
- SIK3 (SIK family kinase 3)
- FTH1 (ferritin heavy chain 1)
- UBC (ubiquitin C)
- NR3C1 (nuclear receptor subfamily 3 group C member 1)
- LMNA (lamin A/C)
- WAC (WW domain containing adaptor with coiled-coil)
- RNF145 (ring finger protein 145)
- NFATC2 (nuclear factor of activated T cells 2)
- UBR4 (ubiquitin protein ligase E3 component n-recognin 4)
- CLTC (clathrin heavy chain)
- SMAD3 (SMAD family member 3)
- LOC112694756 (uncharaterized LOC112694756)
- SIRT1 (sirtuin 1)
- RB1CC1 (RB1 inducible coiled-coil 1)
- ANXA5 (annexin A5)
- ATF3 (activating transcription factor 3)
- H1-0 (H1.0 linker histone)
- UBR5 (ubiquitin protein ligase E3 component n-recognin 5)
- FOS (Fos proto-oncogene, AP-1 transcription factor subunit)
- ZC3H12C (zinc finger CCCH-type containing 12C)
- MAP3K4 (mitogen-activated protein kinase kinase kinase 4)
- TXNRD1 (thioredoxin reductase 1)
- LIFR (LIF receptor subunit alpha)
- ARRDC3 (arrestin domain containing 3)
- SSBP2 (single stranded DNA binding protein 2)
- SDC4 (syndecan 4)
- GAPDH (glyceraldehyde-3-phosphate dehydrogenase)
- SLC6A6 (solute carrier family 6 member 6)
- CRY1 (cryptochrome circadian regulator 1)
- KCNK1 (potassium two pore domain channel subfamily K member 1)
- BIRC3 (baculoviral IAP repeat containing 3)
- PPP1R15A (protein phosphatase 1 regulatory subunit 15A)
- EREG (epiregulin)
- HELZ (helicase with zinc finger)
- TRAM1 (translocation associated membrane protein 1)
- TENT2 (terminal nucleotidyltransferase 2)
- MAP3K2 (mitogen-activated protein kinase kinase kinase 2)
- ERRFI1 (ERBB receptor feedback inhibitor 1)
- TM9SF3 (transmembrane 9 superfamily member 3)
- SVIL (supervillin)
- RASAL2 (RAS protein activator like 2)
- DSTN (destrin, actin depolymerizing factor)
- PRRC2C (proline rich coiled-coil 2C)
- HSPA8 (heat shock protein family A (Hsp70) member 8)
- RPS6KA3 (ribosomal protein S6 kinase A3)
- PPP1R15B (protein phosphatase 1 regulatory subunit 15B)
- ATF6 (activating transcription factor 6)
- OSMR (oncostatin M receptor)
- WDR26 (WD repeat domain 26)
- CAB39 (calcium binding protein 39)
- SMG7 (SMG7 nonsense mediated mRNA decay factor)
- DENND5B (DENN domain containing 5B)
- KDM3A (lysine demethylase 3A)
- ENAH (ENAH actin regulator)

Decreased expression (100):
NRG1 HMGA2 EFNA5 CYP1B1 PTMA FTL PTGS2 TMSB10 IFI27 SYT1 GLIS3 RPL35A RPL31 TPT1 HSP90AA1 RPL37A RPS12 VCL INTS6 HMGA1 AKAP12 ACTG1 SOX4 ZFP36L1 ENO2
RPL13A TMEM156 RAD51B WSB1 RPLP1 EGR1 HNRNPA2B1 RPS3 RPS6 AEBP2 LRRC23 RPL9 MT2A LOC102724023 PLCB1 IGFBP3 NDRG1 RPL26 MBD5 RPS8 ITGA2 RPS29 VIM SCD RPS27
PDE4D IMMP2L LOXL2 AGAP1 RPL11 RPS25 RPL12 UQCRB DNAH5 SKAP2 POTEF VEGFA IER3 RPL28 HLA-B RIGI RPS17 DHRS3 ZBTB20 NRIP1 FAM20C HLA-A HIPK2 ZMYND8 BICD1
EFCAB13 IGFBP5 ANKRD11 RCOR1 SOX5 NPAS2 ZKSCAN1 NAV1 CPEB4 AHRR IFI6 RBM47 TRIP11 ETV1 BPTF RPS16 RERE RPS27A TPM4 RAI14 RPS19 RPL23 TIMP2 RACK1 KRT19
